# AF-23-RM26_0.01uM

Organism: Homo sapiens
Source: Harmonizome dataset NIBR DRUG-seq U2OS MoA Box Gene Expression Profiles
Set type: drug perturbation
Association: gene-drug perturbation associations by differential expression of gene following drug perturbation
Measurement: gene expression by RNA-seq

Dose=0.01uM, 2-[(1-Oxido-4-pyridyl)methyl]amino-N-[3-(trifluoromethyl)phenyl]benzamide, Angiogenesis Inhibitors;VEGFR Inhibitors targeting KDR (Novartis, 22057734)

Increased expression (1):
PPDPF

Decreased expression (2):
- TFPT (TCF3 fusion partner)
- AP1G2 (adaptor related protein complex 1 subunit gamma 2)

Link: https://pubchem.ncbi.nlm.nih.gov/compound/22057734
